Organism: Homo sapiens
Source: Harmonizome dataset NIBR DRUG-seq U2OS MoA Box Gene Expression Profiles
Set type: drug perturbation
Association: gene-drug perturbation associations by differential expression of gene following drug perturbation
Measurement: gene expression by RNA-seq

Increased expression (26):
- RPS16 (ribosomal protein S16)
- MYL2 (myosin light chain 2)
- MYL12B (myosin light chain 12B)
- MRPL52 (mitochondrial ribosomal protein L52)
- PTOV1 (PTOV1 extended AT-hook containing adaptor protein)
- ZNF90 (zinc finger protein 90)
- SNRPA (small nuclear ribonucleoprotein polypeptide A)
- NDUFA11 (NADH:ubiquinone oxidoreductase subunit A11)
- ZNF585B (zinc finger protein 585B)
- SNRPD2 (small nuclear ribonucleoprotein D2 polypeptide)
- ZNF554 (zinc finger protein 554)
- RPS5 (ribosomal protein S5)
- RPL15 (ribosomal protein L15)
- ATOX1 (antioxidant 1 copper chaperone)
- IFI27L2 (interferon alpha inducible protein 27 like 2)
- RPL37A (ribosomal protein L37a)
- EIF3I (eukaryotic translation initiation factor 3 subunit I)
- RPS11 (ribosomal protein S11)
- PSME2 (proteasome activator subunit 2)
- FAU (FAU ubiquitin like and ribosomal protein S30 fusion)
- MT1E (metallothionein 1E)
- RNF181 (ring finger protein 181)
- PSMB7 (proteasome 20S subunit beta 7)
- SSR4 (signal sequence receptor subunit 4)
- NDUFB10 (NADH:ubiquinone oxidoreductase subunit B10)
- THOC6 (THO complex subunit 6)

Decreased expression (50):
- ERH (ERH mRNA splicing and mitosis factor)
- NOMO2 (NODAL modulator 2)
- CUL4A (cullin 4A)
- PEBP1 (phosphatidylethanolamine binding protein 1)
- PAXX (PAXX non-homologous end joining factor)
- B4GALT1 (beta-1,4-galactosyltransferase 1)
- HRNR (hornerin)
- HLA-C (major histocompatibility complex, class I, C)
- TTYH3 (tweety family member 3)
- NCALD (neurocalcin delta)
- RPL9 (ribosomal protein L9)
- ADI1 (acireductone dioxygenase 1)
- TMX2 (thioredoxin related transmembrane protein 2)
- ACTG1 (actin gamma 1)
- DOK1 (docking protein 1)
- KLHDC4 (kelch domain containing 4)
- RPS8 (ribosomal protein S8)
- RPL12 (ribosomal protein L12)
- SNX11 (sorting nexin 11)
- CD40 (CD40 molecule)
- YME1L1 (YME1 like 1 ATPase)
- DUSP28 (dual specificity phosphatase 28)
- TOMM34 (translocase of outer mitochondrial membrane 34)
- ACBD6 (acyl-CoA binding domain containing 6)
- CALM2 (calmodulin 2)
- EMC8 (ER membrane protein complex subunit 8)
- COMTD1 (catechol-O-methyltransferase domain containing 1)
- LDHA (lactate dehydrogenase A)
- MARK3 (microtubule affinity regulating kinase 3)
- AURKC (aurora kinase C)
- CCDC3 (coiled-coil domain containing 3)
- DHRS2 (dehydrogenase/reductase 2)
- TMED2 (transmembrane p24 trafficking protein 2)
- EIF4G2 (eukaryotic translation initiation factor 4 gamma 2)
- CRELD2 (CRELD disulfide isomerase 2)
- ENO1 (enolase 1)
- TMEM14C (transmembrane protein 14C)
- QSER1 (glutamine and serine rich 1)
- KHDRBS3 (KH RNA binding domain containing, signal transduction associated 3)
- SRPK1 (SRSF protein kinase 1)
- NPC2 (NPC intracellular cholesterol transporter 2)
- PPP1CA (protein phosphatase 1 catalytic subunit alpha)
- RPL34 (ribosomal protein L34)
- MIEN1 (migration and invasion enhancer 1)
- FSTL1 (follistatin like 1)
- DHX33 (DEAH-box helicase 33)
- PSMD8 (proteasome 26S subunit, non-ATPase 8)
- COX7A2 (cytochrome c oxidase subunit 7A2)
- TESK1 (testis associated actin remodelling kinase 1)
- SPG21 (SPG21 abhydrolase domain containing, maspardin)

Gene list: BA-09-PG96_0.01uM
Dose=0.01uM, GABA(A) BZ Site Receptor Antagonists;Non-Steroidal Antiinflammatory Drugs targeting GABRA1, GABRA2, GABRA3, GABRA4, GABRA5, GABRA6, GABRG2, GABRG1, GABRG3 (Novartis)
